KDR
Homo sapiens, Harmonizome dataset CM4AI KOLF21J CRISPRi Gene Perturbation Atlas

kinase insert domain receptor. Vascular endothelial growth factor (VEGF) is a major growth factor for endothelial cells. This gene encodes one of the two receptors of the VEGF. This receptor, known as kinase insert domain receptor, is a type III receptor tyrosine kinase. It functions as the main mediator of VEGF-induced endothelial proliferation, survival, migration, tubular morphogenesis and sprouting. The signalling and trafficking of this receptor are regulated by multiple factors, including Rab GTPase, P2Y purine nucleotide receptor, integrin alphaVbeta3, T-cell protein tyrosine phosphatase, etc.. Mutations of this gene are implicated in infantile capillary hemangiomas. [provided by RefSeq, May 2009] (NCBI Entrez Gene Database, 3791)

Set type: gene perturbation
Association: gene-gene perturbation associations by differential expression of gene A following perturbation of gene B
Measurement: gene expression by RNA-seq

Increased expression (233):
RHOXF2, ENTPD3, ANKRD55, P2RY8, GSTT2, RTN4RL1, TBX1, HCRTR2, TMEM86A, RPA4, PRG4, SUN3, SAMD11, PRRX1, RAB44, GFAP, DYDC1, GBP4, CEP295NL, ZBTB16, MAGEB1, TLE6, LRRC24, LCN10, EDDM3A,
ADGB, ARSF, LYVE1, ARHGAP36, RSPO1, MOV10L1, NPIPB8, OLFM4, TNFSF18, MRC2, KCNU1, HIC1, EVPL, NR4A3, OR52K2, FOXN4, PFKFB3, CYP4B1, GCSAM, PRR29, MROH5, RABGAP1L, RGPD4, FABP12, CLEC5A,
IFIT1B, KLLN, PLXNA4, EBI3, PAX3, FSBP, LIPK, CPNE6, TAS2R5, PIWIL3, NPFF, TOMM20L, RNF17, PLEKHG7, PCDHA8, OASL, S1PR2, RNF113B, PSAPL1, OLAH, ZNF705D, TNFRSF14, SIM2, PRRT4, DNAJC5B,
SLC6A2, ZNF503, CELA3A, NDST4, TNNI2, PABPC1L2A, TM4SF1, TAS1R1, SGPP2, LRRC55, UGT1A7, CXXC1, FAM180B, VWA5B2, BNIPL, FGFBP2, LOC102723564, SLC46A2, OR52A5, PABPC1L2B, MUC5B, OTC, NUPR1, LMOD2, CCN5,
MUC17, HEPN1, RGCC, HRCT1, ANKRD20A1, ODF4, TRIM50, MAB21L2, C11orf91, PRSS2, BPI, H1-6, GLT1D1, TPSB2, AKNAD1, DERPC, SFRP1, EGR3, CFAP107, PRTN3, HIGD2B, H3-7, ADCY4, OTP, KDM4F,
OR9H1, PRSS33, NR5A1, CRHBP, HK3, FGR, TH, GK3, PIP, SCNN1B, PLAAT2, GSTA1, RUMY3, ZC2HC1B, ANKRD2, ST6GALNAC1, OR14A16, PATE1, CHRM1, GBP2, FUT5, PPEF2, DUOXA1, SLC28A1, TTC36,
PITX3, PRG2, PLN, KRTAP13-4, GPR179, CDCP2, LTB4R2, TGM3, GBP1, FAM25G, CABP7, APOH, PCDHGB4, PCDHGB2, APLNR, CT55, ZNF541, CEBPE, CDC20B, NUP42, SMIM22, ACKR2, STMND1, PLG, SH2D3C,
PRSS54, PDCD1, CIDEC, GABRD, TUBA4B, RIN1, FBXO31, CXCL17, DLGAP4, ANKRD28, SF3A2, WDR46, ZC3H12D, TRIM73, BCL7C, MRPL4, ARFGAP2, P2RY12, MTMR9, CPOX, STOX2, AGAP9, ARGLU1, PEX11A, UBA3,
KPNB1, TAPBP, UBAP1, SPINT2, SPMAP2L, SLC6A13, COLEC12, NBPF10, ZNF263, DHX33, CYP4V2, INTS13, CRIP3, EMC3, EIF2AK2, SLC16A10, PTPA, HDHD3, PITRM1, SSBP1, PTGR3, ZBED8L, EHMT1, COL4A5, KCNMB4,
TULP2, SLC8A2, SEMA4G, SLC7A7, CDKL1, SAFB, QTMAN, CHST6

Decreased expression (115):
GLRA1, MYH13, EFCAB9, EXTL1, N4BP2L1, OR1F1, GBX1, MTTP, DNAAF19, MTMR11, PLAC8, NAP1L1, SLC30A4, FAM90A1, OSGIN1, OAF, FBLN7, KHDC3L, MEIKIN, DGAT2L6, ETV2, PLXNA1, TMEM215, PYGM, MSANTD1,
TNFRSF6B, ERAS, JAML, PLAAT4, NIBAN3, APOBEC3H, ZCCHC12, OSTN, LSG1, SAMD14, RBM44, S100B, HAPLN2, STXBP4, NR1I3, CXCL13, PCDHA3, NKX3-1, LOC124903233, KCTD21, KLHDC2, ZMYND15, MRPS28, AMIGO1, CEBPA,
CRHR1, FBXO47, C2CD4B, RSPH10B2, CXCR5, SHISA8, WFDC1, C11orf16, FBXO11, PRSS50, TTC22, RHAG, PIK3R6, SLITRK4, GOLGA8K, ACAD10, TEX29, SLC51B, TEX30, ABCA10, PLAA, NCAN, COL8A1, FOXJ1, PLET1,
ELF4, HIPK4, CHRNA9, SHROOM1, JHY, DDA1, ATG3, KCNK12, PABPN1, SPC25, STAMBP, CELA2B, RGL4, RAC1, HNRNPA1L3, BICRA, CACNA1H, NUDT17, BTN3A2, C3orf38, CCT6A, PIWIL2, FIBP, CCDC138, ZDHHC19,
RILPL2, RARRES1, AHCYL2, SOCS6, BST1, KCND1, BCL2L11, ECI2, HACD4, CHAMP1, MROH7, SNTA1, PCLAF, MTX2, SPICE1
